Organism: Homo sapiens
Source: Harmonizome dataset Carcinogenome Chemical Perturbation Carcinogenicity Signatures
Set type: small molecule perturbation
Association: gene-small molecule perturbation associations by differential expression of gene following small molecule perturbation
Measurement: gene expression by L1000 assay

Increased expression (1000):
MTHFD2, AARS1, NLRP4, GFPT1, WFS1, PTGS2, GLRX, EDEM1, SLC1A4, ACTMAP, MYL9, RAP1GAP, CCNA1, FYN, NUCB2, PMAIP1, PYCR1, FHL2, CERK, HMOX1, CEBPG, AXIN1, LOC128125814, SARS1, DNAJB9,
PSAT1, MARS1, GID4, GRB10, ARHGEF2, IL1B, ATF4, CUL7, AGR2, SLC3A2, ALAS1, TMEM39A, ACTC1, SLC7A11, TES, SHMT2, GARS1, CTSL, PRSS23, KLHDC2, MYH3, UGDH, TRIB3, WIPI1, KDM7A,
HDLBP, TRIB1, XPOT, UPP1, CDK5RAP3, SLC35A3, PCK2, STC2, CAMTA2, G0S2, VSIG2, XIAP, HBA1, HSPA13, NPC1, CHAC1, DNAJB2, OLFML2B, IFRD1, KCMF1, PCDH8, STX1A, SLC35B1, GTPBP2, PPP2R5E,
GFOD1, INHBA, ARFGAP3, HYOU1, DDX10, CADM1, SNAI1, TGFB3, TAFAZZIN, HERPUD1, WIF1, MMAB, EMX2, RAPSN, MACF1, MAGEL2, GNL2, KCTD5, CASK, CSRNP2, MTIF2, MAN2C1, PTK2B, DCAF17, EIF2AK3,
ST18, CDK5R1, GPC1, DLGAP4, CDC42BPB, NFE2L1, NR2C2, POLD4, EN1, NUPR1, P2RX4, RSU1, HEATR6, BET1L, PACS2, CNMD, LOC122539214, ASNS, NFIL3, TANC2, OSGIN2, DCX, SLC6A9, CHPF, PARP6,
TSPAN7, MYH9, SGCG, ESRP1, CPT1B, CALU, LIN37, NCK2, CARS1, ST6GALNAC5, PPFIA4, OLAH, GARRE1, VPS11, PCSK7, VCPKMT, GMPPA, PGBD5, CSGALNACT2, MXD1, ELMO2, ENTREP1, RELB, CDC25B, ERMAP,
PHKG1, GADD45A, CENPT, MICAL2, LARP6, SEC24D, CKM, DDX43, GDF9, ACVR1, YARS1, HBEGF, CSNK1E, FICD, RBM6, PPARG, SLC1A5, ARCN1, PREB, FBN2, EFEMP2, PGM3, AGPAT4, TPM1, PTTG1IP,
USP3, BMP6, ADAMTS2, TFF1, RTCA, BCL2L2, SYNGAP1, CCDC15, SLC33A1, MAN2A1, AGTPBP1, NBAS, ZYX, WDR19, UCMA, EFHD1, TXNRD1, FAM114A1, LRRC37A3, CD55, PYGB, KCNG1, SNX16, MLPH, COL5A3,
PHGDH, AFF4, KLHL41, GABRB1, SLC2A10, UFL1, DOCK6, CCS, CLTCL1, LOC102724560, ITCH, POLI, ZBTB10, PDXDC1, TMED5, TNIP1, GNA14, BRAF, ACAA1, PIK3R3, RRBP1, ARMCX3, SPRY2, TRAF3IP2, SPAG9,
MTFR1, SPG11, SLC12A6, WARS1, MB, AKAP17A, ACTA1, TTC21B, PRKAB2, ALAS2, DCHS1, TTC17, GSTM2, ZNF354A, CREB3L2, CEP57, RIOK3, PEDS1, TUFT1, IL26, RGPD8, TMED10, NID1, GDI1, VEGFA,
TAOK3, TFF3, SCMH1, EPRS1, ATXN3, SPANXB1, PDZRN3, SPSB3, GOLGA3, PTX3, RASAL2, IRS1, ERV3-1-ZNF117, LRRC32, MEF2A, RIPOR1, ITFG1, RHOBTB3, ZFAND1, IFNB1, RUSF1, FKRP, STX5, CCN4, THBD,
SZT2, DNAJC10, TBC1D1, KCNJ6, HLX, NEB, RASL10A, TTLL1, SLC12A5, SPINT1, CLK3, MYH8, DGKE, CEP290, NEK3, FLNB, PPM1E, CNKSR2, CTC1, CCDC88A, GTF2IRD1, HEMK1, TACR2, CA3, OPRK1,
ABHD4, SIX6, IL36RN, MYL2, P4HA2, HDAC5, PIGV, PTPN12, MYL1, SEL1L, RUNX1, BCAT1, NDST3, POPDC2, KCTD15, PTPRG, KLK12, GNA15, LRP12, ETS1, LOC102724652, NPIPB4, METTL22, HINFP, DLX5,
CNPY3, CDC34, HECTD4, PDE8A, BAG6, HTATSF1, TARS1, PXDC1, COLGALT2, ZDHHC4, FST, PCGF3, FOXJ3, EDN1, OPLAH, MYBPH, CBFA2T2, NABP1, LRP2, NOL3, NDOR1, CSP2, GDPD3, DGKD, FZD10,
MATN3, NPAS2, IGF2BP2, IGFBP4, TMEM214, ATM, SQSTM1, GRM3, AGAP1, NDRG1, ACO2, GORASP2, CA1, SMPX, ZNF638, ADRB1, SEC31B, ADAM2, TNNC2, SH3GLB1, IGSF1, NHLH1, TEX14, BSG, CYP7B1,
CES3, FUT1, MTM1, FIP1L1, ZNF559-ZNF177, COL9A2, MN1, MYO16, SPANXA1, MAP4K5, DDX25, GOLGB1, NUCB1, TCIRG1, PKP1, DLX2, PCGF1, GRK4, PMS2, USO1, TYW1, ID2, SMG1, CANT1, SRBD1,
TESPA1, ST3GAL6, UBE4A, CATSPERB, DNAJC3, GOLT1A, MICALL1, MYCL, MYL4, SEPTIN4, KDM4D, HERC1, CRABP1, SLCO2A1, MANF, RMC1, DRP2, ZFAND3, TTC3, SPECC1L, MMP13, TNMD, PCSK1, CBFA2T3, LRIG2,
WDR41, JOSD1, DYRK3, FRMPD4, KLK14, MYO10, PCNX1, CLIP3, PIGL, SLC5A2, GRIN2A, MAPKAPK2, PCBP1, DCUN1D2, DOK5, CHRNA1, ULBP1, ANKRD11, ROPN1B, SOWAHC, MUS81, SHC2, TNN, SLC24A3, ZPR1,
LRCH1, NOMO3, FMOD, ARID3A, TRIP12, ALG13, NKX3-2, MAST4, KALRN, INPP4A, RABGGTB, MYO1D, IL13RA1, NDEL1, NCOR1, CAPN5, TGDS, NSUN5, SLC12A7, ZNF548, GAREM1, YIPF3, SCN3A, PRH1-TAS2R14, CHST2,
JRKL, RAB11FIP3, ZNF518A, ITGB1BP2, PPP1R15A, HBB, SLC6A14, NPIPB5, PLIN2, PLEKHO1, KCTD14, ARFGEF2, MELTF, LYPLA1-TCEA1, PLOD3, ELF4, SLC4A1, COL11A1, PTPN4, RAD17, BAMBI, KCTD13, OLFML2A, PPARD, TGFB2,
KLF7, XYLT1, MSH5, VPS37C, PAX9, RPS6KA2, RNF103, DNAJC12, MARK3, MYOM2, P4HB, TENT4A, MYL11, MYF5, NKX2-5, TRIM13, RBM12B, FOSL2, AHSP, C4BPB, BMP2, CCNL2, CNTNAP3B, RBP4, TNNI1,
FBXW7, KLK11, PRND, SLC4A7, TGM3, KL, LRRN2, STC1, PTPN21, CYP24A1, DGKB, ZNF667, CALCR, TSC1, SGCD, MBD5, MAFF, ENTPD7, LRIG3, COL6A1, PTPN14, CNTN5, SMC6, HPSE2, SIL1,
SLC2A1, PTHLH, TXNDC5, TRIM49B, ETV6, MON2, KRT6B, AOC2, FARP1, AFAP1, ZMYM6, ARHGAP32, SLC35G2, OGT, DKK2, MMP2, TMCC2, CNGA3, GPATCH2L, NFKBIE, SMIM5, KCNA3, INO80B, MICAL1, RCN3,
FAN1, APBA3, VPS52, PHF20L1, CDX1, FN1, BSN, IL1A, ART3, PLAUR, PKP4, PLEKHF1, RIPK2, DIRAS2, THBS4, ZCWPW1, KRT75, CHD7, SUPT3H, PLEKHA6, ITM2C, MAPK8, AP1G1, P3H2, MAD1L1,
RPE65, UGGT2, ZNF862, UBA6, PADI2, EGR4, BRDT, LCOR, CDK3, OS9, WSB1, KHNYN, COLEC10, PAPPA2, GPR22, FNDC3B, DUSP5, NINL, FGF9, GAB2, KCNMB1, PABPC4, SYNPO2L, KLF6, MS4A12,
ADM, MAST2, SPAM1, FRAS1, BMPR2, SULF1, PLXNB2, GAK, CALCOCO1, HSPB3, RNF24, ELF5, CELSR3, PI4KA, ABCA5, VRK2, NRG1, SPAG7, PAF1, STK10, EMILIN2, PTPRR, TRPM4, SMURF1, GOSR2,
PTPN22, STRN4, KRT16, CDH4, FOSL1, RABGGTA, PPIB, GRM2, EIF1, MMP17, AZU1, CRELD1, MAPK12, MYO1F, ZNF460, FERMT2, CBX4, ITGA5, SRPK3, COL2A1, AGER, HSPA5, TUG1, NAT9, CLEC5A,
CNNM4, KRT34, SNED1, CACNB4, CFAP44, MBD1, NR2E1, TCP11L1, TRIM33, NGLY1, GOLGA1, FAM193A, ANKRD1, MBTD1, RASL11B, PACS1, LRTM1, GPR63, DMTF1, NNAT, MYO18A, ITGA4, GAS2, AKAP9, PGR,
ESM1, VASH1, AGTR2, HERC2, VPS8, ABCD1, PPARA, TAGLN, TMC7, POU3F2, ZNF202, STK4, ADORA2B, GYPC, YIPF4, KRT83, AMELY, USP2, PRPSAP1, RET, RFX3, NRCAM, SPTB, DCC, PCDHB1,
TAC3, TMEM131, TCP10L, CDC42EP3, ST3GAL1, VPS39, OBP2B, RMDN1, S100A12, LETMD1, RFX4, TRIM45, HDAC9, IL33R, SKIC3, MYOZ2, GSTM3, SEMA3B, RYR3, ZMYM2, RING1, IFNA2, MAGEC1, KIAA0319, LAMB3,
CDK8, TMEM94, EXOSC10, PKD1, ADCYAP1, ARHGAP26, ANKRD37, EIF3H, EDC3, ZNF385D, PALM2AKAP2, PDLIM5, DERL1, PGLYRP4, MTUS2, CFAP68, DIAPH3, USH2A, GRIN2C, KDM6B, KIZ, POU6F1, CYP19A1, POU4F2, VIPR1,
SLC35F5, CLDN3, KIF17, COPZ2, DHX32, DOCK9, PYHIN1, EIF2S2, HPCAL1, IKZF2, APPL2, DNAH17, RNF32, CAPRIN2, ZNRF2, ERN1, MTRF1L, TNFRSF21, PLA2G6, UNC13A, MACO1, NXPE4, CSRP3, COL5A2, EIF4A2,
ABL2, GATAD1, PELI1, KIF3B, TSGA10, CDH12, ANO2, CLCN4, PRRX2, SRF, CEP164, LARGE1, ECH1, GSTM4, DAPP1, CCNG2, EXPH5, STUM, H2AC6, KERA, POPDC3, ZPBP, STIM1, ASAP2, SEC63,
INSM1, ZXDA, MMP3, STON1-GTF2A1L, TPH1, PPP1R13L, AMPH, TPM2, ODR4, SEMG2, NEDD9, FLT4, IL9, GYPE, GPA33, P2RY6, PDGFA, WBP4, MSTN, KLK1, PDE11A, REV1, PGAP6, CACNB2, CEP63,
IQSEC3, ATP1B4, PPEF1, TSPO2, TUBB2B, SGCA, BGN, HBG1, ZNF337, RASA3, SLC67A1, RBCK1, SLC7A1, ZXDB, ZFP36, MIS18BP1, MED14, PDCL3, TRIM66, MMP25, ARSA, NGF, CA4, HIPK2, EPB42,
GALK2, PTH2R, SRPRA, PPP2R2D, ELL2, SLC20A2, MARK4, TBC1D31, PTPRE, OR10H3, APOBR, GAL3ST4, DAAM2, EIF4EBP1, ELMO1, AGO4, MAP1B, CDH20, LOC124904395, NMD3, SPHK1, HSF1, MAFG, KLF13, STXBP5L,
IL36G, HMGCL, KLRF1, EMX1, SEC24B, TLE4, CDYL, SRP54, TAS2R10, FLOT1, AEBP1, GOLGA6B, ZNF783, FGF20, LOC122526780, SPICE1, SEC14L1, PANX1, MSX2, ZNF516, SNAI2, OSBPL2, PLXNA3, SLC4A1AP, P2RY1,
RNF31, YBX2, SLC27A6, ACVRL1, ITGA6, HSD17B6, IFNA1, IGFBP1, ACAP2, KIF21B, GRIN2B, FBXO40, GAN, ANKZF1, SENP7, MKRN3, ZNF254, SELENBP1, MAP4K4, SCN3B, SPTA1, GABRR1, CACNA1S, FBXO22, KCNV2,
P3H1, WASF3, TTC28, ZIM2, CXCL3, ERLIN2, HSPBAP1, SCFD1, RNF19A, DSG3, QKI, MYO5A, TEX12, NEUROD1, RHBDL1, DCHS2, GALNT3, RHCE, MGLL, PPP1R11, NF1, CDKL3, MROH9, AKTIP, BMP8B,
NRIP1, SPTLC2, EIF3A, CHD6, AQP8, PPP1R14D, KIF13B, ZFP69B, IBTK, CA2, BIN2, PDE1A, ADTRP, RNF170, IL24, FOXN3, MPPED2, PRTN3, PDE1C, RAP1GAP2, ARHGEF28, PARP11, EDNRA, PTGIR, KLF4

Decreased expression (695):
UQCR10, PCNA, STMN1, TMEM50A, MSMO1, CRYZ, OAT, POLE2, ITGAE, ACOT9, ELOVL6, MCM3, PFN1, HOXA5, PSMG1, KIF14, HMGCS1, ADI1, TUBB6, TIMM17B, HSD17B10, CDC45, RUVBL1, FDFT1, CD81,
CCNB2, S100A4, SH3D19, INSIG1, FABP5, PGRMC1, SKIC8, SPPL2A, UBR7, RBBP7, CCT5, TMCO1, ARID4B, GTF2A2, MPC2, CYCS, NT5DC2, KIF20A, GINS2, PARP1, PPIC, IDI1, HMGCR, KANSL1, TAGLN2,
MCM6, NASP, RNASE7, ALDOC, SDHB, SRSF2, CDK4, PAFAH1B3, NIPSNAP1, ACLY, CCND3, DHRS7, SKP1, COX7B, B4GAT1, HDAC2, HEXIM1, SNRPF, NFKBIA, UQCRQ, PSENEN, SNRNP40, SLIRP, PLS1, CDK2,
RPP38, CD320, ATP5MF, TMEM14A, NDUFB1, MAT2A, POLE3, FASTKD5, EAPP, TMEM109, APOO, SOD1, SCYL3, TIMM23, UBL5, LDHB, COX16, PSIP1, SLC25A46, NEDD8, SNRPG, DCTPP1, CPNE3, RPA3, GP1BA,
FEN1, SMARCD2, NDUFA1, PUF60, TKT, ZNF207, ECD, TUBA1B, TATDN2, ASF1B, C1QBP, CBR1, TOR1AIP2, POLA1, MCM5, ZNF83, S100A13, HSPA14, NDUFA8, BRCA1, ATP5PF, IARS2, TUSC2, LYPLA2, ERH,
UNG, HSBP1, TCTN1, TSPAN3, POLR2L, GET3, NUP85, MAT2B, POLR2F, SRSF3, GEMIN6, YTHDF2, FASTKD3, CDC42SE1, DTL, PPP1R8, AP2M1, HNRNPF, NOSIP, DOLK, STX10, HPS6, TRIP13, SNRPC, PAQR4,
PRCP, PSMB8, TUBA1A, CDC123, OAZ2, FLOT2, DNMT1, NDUFB3, FUCA1, URM1, TMEM9B, PCLAF, RMI1, ZBTB24, NDUFB6, TMA7, FAM53C, PSME1, POLR2K, COMMD9, DARS2, ABT1, CHAF1B, TXNDC9, NUDC,
SCGB1D1, AKAP8, GMNN, SESN1, HMCES, MICA, SNRPA1, NDUFC1, PYGL, SLC25A13, PDHB, P2RX5, CDK1, BLCAP, RRM1, LAGE3, SRSF9, PSME3, SCARB1, NME1, SOAT2, FAM216A, NDUFS6, TRIAP1, MVD,
UNC119B, PSMB3, SNRNP35, PGAM4, DHFR, IFT25, PSMA4, ITGB3BP, GTPBP8, ATP5MC1, CCNA2, POP5, SNRNP25, ALDH9A1, CENPM, WDR82, MRPL19, TMEM14B, SIGMAR1, MYCBP, SLC38A6, SNRPD2, MRPS14, SNRPE, MCM9,
ENTREP3, DCK, SEMA4D, FIRRM, ZDHHC6, PSMA2, MLLT11, BIRC5, DDIT4, RBBP4, ATP5IF1, LCMT2, SCD, SYNGR2, DHX29, CHCHD7, NDUFS3, DNAJA1, SS18L2, SLC61A1, BZW2, TUBA1C, CBR3, INTS5, YWHAB,
IGFBP6, MCM7, BCL7C, BASP1, NSDHL, JADE2, PPA2, ATP5PO, UBE2M, NUCKS1, EMP3, RIOX1, OXA1L, TRAPPC3, DNAAF2, TSPAN6, CTSC, HSD17B7, EXO1, DCUN1D1, MVP, LSM3, CD44, POLR3K, TOMM22,
TRIM32, BOLA2B, SELENOW, PRPS2, PPIH, FBXO9, HNRNPM, SSBP1, TSR2, MRPS7, ARL6IP5, TTC1, TMPO, ACYP1, RUSC1, RFX5, PEX3, MRPL33, SUV39H1, BST2, IFIT5, XYLT2, TSEN34, MGST2, FBXO3,
PTGDS, ERCC6L, ATP1B3, CAPZA2, RAI1, MRPL12, SEPHS1, CFAP20, CYB5B, APRT, GINS3, NME3, TFAM, SQLE, PPP2R1A, MRPL39, DEK, APOBEC3C, ISCA1, GFUS, PSME2, HERC6, BMS1, RPL39L, GLOD4,
MRPL16, MRPL23, CENPX, FKBP3, HHAT, EMC6, TSPYL1, TRA2B, REEP5, UBE2N, DERA, SHMT1, PRDX4, BMPR1A, NUDT1, POLR1A, COX7A2, RLIG1, RAB11A, SREBF2, ABCF3, SNRPB, EBNA1BP2, PIR, ADH5,
GTF2E1, MTX1, PCMT1, CDC20, CYP51A1, NAE1, HNRNPA2B1, PCBD1, SLC25A12, SLC37A4, SDHC, PNRC2, PSMD3, ALG8, FAM32A, PNPLA3, CACYBP, MAP4K1, NDUFA7, SUPT16H, TSPAN4, SERF1A, NHP2, PRMT1, EML3,
NLRP2B, SELENOT, RFC2, MCUB, GABARAPL2, NDUFB11, COA3, PIGH, RPP30, TOMM6, POLR2H, SNRPD3, BEX3, KDM3B, EPB41L2, KDM1A, ASTE1, ETFB, DHCR24, BIN3, PSMB7, HSPBP1, MCM10, PRPF4, UBE2A,
CLNS1A, GMPR2, ASB9, ATRIP, SDF2, RPL23A, SSNA1, RFC3, HSPE1, MRPL34, NOLC1, RABL6, EIF2S3, POLA2, CDC23, AMDHD2, ARPC1A, SRSF7, TNFRSF13B, ZNHIT3, NME7, HAT1, MCOLN1, MRPL11, SYBU,
PMF1-BGLAP, HARS1, CWF19L1, CENPU, MRPL46, TMEM126B, TSPAN14, RPL41, FUZ, HMMR, ZWINT, OAS3, RABIF, PWP1, TGFBR2, PHB1, CENPN, PBK, USP5, RFC5, MRPS34, CDCA4, KBTBD4, G3BP1, NDUFV2,
MED21, CDKN3, TMEM160, YWHAQ, GADD45GIP1, MDH1, GTF3C4, ALKBH4, POLR2G, TMEM255A, ZNHIT1, CDC25C, CCL21, TFDP1, XRCC5, PLSCR1, CBFB, ARPC4-TTLL3, PFDN1, ZNF35, RPS17, JPT1, DHCR7, BTBD1, LDHD,
KRT10, PRPF19, SHQ1, NDUFB2, ANP32E, ANAPC15, ACACA, TRMT112, TRAPPC2L, UXT, SLC9B2, DNAJA3, TOR3A, ATF5, CBX3, LYSET, TSC22D4, YARS2, MPZL1, PMVK, TTC27, PAIP1, HOXC6, COPS6, UBB,
EIF4A3, HOXA10, TPGS2, PSMB6, CRIPT, COMMD8, RBBP5, POLD1, NME4, RPL39, SLC44A4, COLGALT1, HSD17B12, CETN2, INTS9, STOM, ASF1A, RPS23, TRIP6, PMPCA, TMEM11, DTYMK, HINT1, FRG1, CDK2AP1,
ABHD14A, GNB2, PSMA3, LDLR, UROS, MCM4, LOC124905557, HNRNPR, TMX1, RPS15A, TSPYL4, CCNF, AP5M1, TSNAX, LSM4, MCAT, WDR37, RPS18, SRRM1, EEF1E1, KANSL2, SPDL1, EXOSC9, COQ3, MFSD1,
RDH11, CD40LG, THAP11, BORCS6, TRIM6-TRIM34, DUT, TBK1, SETD1A, ORAI3, TM9SF3, MGST3, MTHFD1, MSRB1, PPP1CA, EID1, GSTO1, RRAGA, CPVL, AFG3L2, NCOA4, SDHAF3, HSPB1, TIMM10B, LSM7, CHAF1A,
CLU, NDRG3, LBR, MVK, BANF1, NENF, TRIM22, SFXN3, TIMM9, TK1, BLM, RBX1, HNRNPAB, FUS, ATP5MJ, RRS1, RPLP1, TIMM13, COXFA4, LMBRD1, EMC8, TOMM34, FOXC1, PAGR1, SNU13,
RPS26, VAV3, LYRM4, RALGDS, JPT2, ZNF428, TRIM68, BID, ZNF274, DDB1, MRPS22, RANGRF, NEK2, GSTP1, PLA2G2D, SF3B3, PSMC2, MEMO1, RPS11, ISG20L2, SRSF6, PEBP1, ACP6, HELLS, SCML1,
GPATCH3, ASPM, HEATR3, ST20-MTHFS, PECR, PDCD5, LSM2, PDCD10, UTP3, NDUFB7, FRAT2, FBXO34, VRK1, ZNF646, ATP5F1C, ASB13, ITGB1BP1, GPD1L, DCTN3, RAB27A, RBM3, RBM23, MNAT1, RPL27, SF3A3,
EEF1A1, CKS2, ATP5MC3, MTCH2, WASHC4, RPS15, TZMP1, CFAP298, XRCC6, IGFLR1, CREG1, FKBP5, NUTF2, PTTG1, NAP1L4, MRPL17, WEE1, NDUFS5, UNC93B1, USP14, ATP5F1A, IFT81, GIN1, UCHL5, PROS1,
LGALS3BP, GDF2, RFWD3, DDX39A, SLC25A10, TFB2M, CDC42, ETF1, PRKAR2B, SRSF1, MRPS16, PIK3R1, TBP, PLGRKT, DEF8, LSM1, AP2S1, CCL19, NDUFA3, GPS1

Gene set: CRCGN017_MCF10A.WT.HP_24H:A17
galangin 33.33 um perturbation at 24 h in MCF10A.WT.HP (Carcinogenome)
